SSR 69071
Homo sapiens, Harmonizome dataset DeepCoverMOA Drug Mechanisms of Action

Link: https://pubchem.ncbi.nlm.nih.gov/compound/9872438
Set type: drug perturbation
Association: gene-small molecule associations by differential expression of gene following small molecule perturbation
Measurement: protein expression by mass spectrometry

High expression (100):
HMOX1, DCHS2, ALPK3, CPLANE1, ATP8B2, MIDN, GPANK1, CYP4F11, PUM1, CCDC18, SMOX, ZNF385B, PLAUR, DUSP5, TGFB1, ALAS1, KMT2B, ADCY10, NR4A1, SRXN1, TRIB1, S100A6, MIS12, TSPYL2, FHIT,
GCLC, PMF1, APOE, TXNRD1, RAP1B, IFRD1, EWSR1, PCBD2, ADIRF, SGSH, SESN2, TMEM134, NQO1, PCBD1, KLHL15, RELT, MDM2, CBARP, TIMP1, TRAF3IP2, SLC12A8, BOLA1, SERPINB8, RAB30, ZNF581,
ATF6B, RGPD5, SFXN5, S100A14, CTSL, BID, LIN37, FSTL3, PTRHD1, GLCCI1, ZNRD2, ACTN4, ZNF444, KCTD12, SLC38A2, SMTN, PHLDB3, SLC6A8, TYMP, FTL, GPAT3, CREBZF, UBXN8, TOPORS, HBA1,
TNFRSF10D, PTRH1, GPATCH4, HAS3, RUSC2, SLC4A7, KCTD2, ZSCAN25, ZFP36L1, NABP1, EIF4EBP1, SLC25A16, HMGCS1, MRPL12, CBR1, REX1BD, DMAC2L, CCPG1, ZBTB43, B3GALT6, F5, RNF185, HSPH1, CBLC, FAM219A

Low expression (100):
PLEKHH2, ADGRF1, MT1F, ENO1, UROS, MBNL2, H3C1, MSRB2, TET1, SORT1, HYKK, UBE2G2, COA6, LTBP3, PCLO, TBC1D30, RHOBTB3, FZD2, SAC3D1, MT1L, ACTL8, PXMP4, SORL1, CFAP410, SCPEP1,
PRSS23, ABRACL, UNC13D, NFE2L3, RGN, TNS3, MT1E, ALDH3B1, SEMA6B, FAM135A, SNRPF, BCAM, CAPN15, NUS1, ZNF827, CLIC6, LCORL, CRTC3, SCARA3, AGRN, TWSG1, PTP4A2, TBC1D31, NADSYN1, KITLG,
CTSH, LRP4, PLEKHA7, MELTF, ALG3, BDNF, DTX3L, CIAO3, PRSS12, ZNF100, SUSD2, KLHL22, CPD, PRKCQ, COL13A1, HOXB9, TOM1L2, DPP4, SLC25A39, ARHGEF17, DPP7, HSP90AA4P, KDELR2, IGF2R, WDFY1,
LAP3, MDK, KAT6B, ALKBH5, NR1D1, RARG, RNF4, GPC4, PAQR4, KCNAB2, ACTMAP, RAC3, FGG, MT2A, UVRAG, CAT, ADAT1, CD276, ANP32E, ESPN, C1orf226, RTTN, LTBP4, FGA, DMXL2
